Gene set: H1N1 influenza virus_human_macrophage_GDS3595_microbe:88
Species: Homo sapiens
Database: Enrichr library Microbe Perturbations from GEO
Study: GDS3595
Set type: genes differentially expressed after infection
Resource: http://www.ncbi.nlm.nih.gov/geo/

Up-regulated or higher (269):
AASS ACER2 AFAP1L2 AGBL4 AIPL1 AKR1C6P ALOX5 ALPG ANO9 ARSL ASPG ATP12A ATP8B2 BARHL2 BASP1-AS1 BCL11B BDNF BEGAIN BFSP2 BGLAP BOC BOK BRD3OS BRME1 C2orf81
CARD10 CCDC136 CCDC190 CCR7 CD101 CD24 CD69 CDC42EP4 CDC42EP5 CDRT15P3 CELP CES1 CFAP144P1 CHRD CHRDL2 CHRM1 CILP2 CIMIP2A CLDN15 CLDN19 CLEC1A CNN1 CNTN2 CSNK1A1P1 CT83
CYP2D6 DCST2 DKK2 DNAJB8 DND1 DUSP8 ENAM EPHA8 EPPK1 ESPNP EXOC3L2 FAM27E5 FAM86B3P FBLN2 FGF19 FGF3 FGF7P3 FLJ13744 FLJ22184 FLJ25715 FLJ31713 FLJ36848 FNDC11 FOLH1 FOS
FST GADD45G GAGE1 GALR3 GCSAM GLB1L2 GLTP GLTPD2 GNG7 GNRHR2 GPHA2 GPR146 GPRC5A GRAP H19 HAND2 HBQ1 HCAR3 HKDC1 HLA-DQB1 HLA-DRB5 HOXA6 HSPB9 HTATSF1P2 IFNL3
IGSF21 IL20RB IL27RA IL38 IMPG2 IRF4 ITGAE ITM2A IVL KCNH4 KCNK12 KCNK16 KIAA1671 KIRREL3 KLF1 KLF4 KLHDC1 KLHL28 KLK7 KNDC1 KPRP KRT17P5 KRT19 KRT37 KRT84
KRT85 KRTAP10-2 KRTAP17-1 KRTAP21-1 KRTAP5-7 KRTAP9-1 LBX2 LCE2C LCN8 LGALS8-AS1 LHX9 LINC00656 LINC00896 LINC01002 LINC02878 LMTK1 LOC100128653 LOC100294362 LOC100507646 LOC153684 LOC158960 LOC400707 LOC643549 LOC729164 LRFN3
LRRC10 LRRC37A5P LTBP2 LTK LY6D MAP4K1 METRNL MGC10814 MIR152 MIR205HG MIR622 MOS MRGPRD MRGPRX4 MSX2 MUC6 MYLIP MYRF NAPSA NEURL1 NGFR NKX2-4 NKX2-6 NLRC3 NOS2
NPM2 NUPR2 OR1F2P OR1J2 OR2T27 OR2T8 OR56A1 PCDHB1 PCDHGB4 PCP4L1 PLPPR1 POU5F1P3 PPP1R1B PPP1R3C PPP3R2 PRDM14 PRICKLE1 PRKG1 PRM1 PROK2 PRRT1 PTGES PTH RETN RFC3
RHOV RNF113B RNF148 ROR2 RPL32 RPL3L RPS6P6 RTP1 SCIMP SCUBE1 SERPINB3 SFTPD SH2D3A SHC2 SIGLEC12 SILC1 SIRT3 SLC10A4 SLC13A2 SLC22A2 SLC22A8 SLC24A5 SLC30A10 SNORA73A SNORA80B
SNORD113-3 SNORD115-2 SNX31 SOWAHC SPDYE3 SPEM1 SPHK2 SPMAP2 SPOCK2 SSTR5-AS1 ST8SIA6 STK32B SYNGR4 TACR2 TAGLN3 TCL6 TF THUMPD3-AS1 TIGD7 TKTL1 TLE6 TLR9 TMEM132C TMEM229A TMEM81
TMOD1 TRGV7 TRPV6 TSPEAR-AS1 TSR3 TUBA3E UQCC3 USP27X-DT WWC2-AS2 XAGE-4 XAGE3 YBX2 ZBTB42 ZC3H12D ZNF385C ZNF503-AS2 ZNF609 ZNF792 ZSCAN5B

Down-regulated or lower (331):
ZNF761, OR2A2, HSD3BP4, VN1R4, IFNA10, CLRN2, GNG12, CXCL13, MID2, SNORD53, ZNF189, SWT1, ZNF845, ZFAND1, CEP95, ZNF707, LYZL1, NUBPL, MIR519B, CD38, ZNF280C, PLA2G2C, C1QTNF9, VN1R1, SMIM5,
HSP90B3P, SLC22A24, OR2F1, MIR221, LINC02873, EFL1, AMZ2P1, NEUROG1, ZNF385B, ARPC5L, EFCAB13, SHD, ZNF587B, DCAF6, NCOR1P1, FAM114A2, OR4D9, H2BC4, OR52K3P, TPTE2P3, CCR9, SNORA51, TMEM232, VPS13A, CLCN2,
SNORD12C, COX7B, ZSCAN30, NCKAP1, IFI44, NKTR, ANAPC10, H2BC21, SNORA1, CDC26, RAB1C, ZNF717, AKR1B10, ZNF667-AS1, MT1H, ZNF766, SNORD45B, ANXA13, C8orf44, OR13H1, TRIP11, SHLD2, ZNF204P, GCNT2, TSEN15,
FANCL, CCL2, CDK7, NCR1, BBS1, ECT2, LYRM9, LACC1, ID2, HAUS6, HOMER1, GH2, OR8G1, WASH5P, ARRDC3, CCDC62, CENPU, C1orf54, FLJ32742, ULBP2, SUCNR1, H2BC14, TBC1D22A-AS1, SNORD59A, ADAM21P1,
C10orf88, TMEM126B, LOC84214, ZNF585B, SNORD76, MAML2, CPXM1, ADCY10P1, PID1, HSP90AA2P, PAPOLG, TRAPPC6B, NCBP2AS2, ABRAXAS1, LINC02872, DRC9, SV2C, FRMD7, SNORD42B, SNORD59B, POGLUT1, GK3, GEMIN8, GCA, MGC24103,
CXADR, RPAP3, RNF138, MISO1, MTLN, CCDC112, SNORD47, OR5A2, BTBD8, ANKRD36, GEM, DTD2, ALG5, CCNA1, SLC35G3, ELOA3P, TRAF6, ARSI, CLK1, METTL1, COQ3, LY96, SNORA5A, CAPZA3, C7orf25,
ZCCHC10, GPAM, PCCA, OR6C76, IL1R1, MCM8, TSLIG1, CATSPER2, INTS7, CCR4, TTLL13, FLVCR1, PEAK1, KRT8, C18orf54, G2E3, PCID2, TNFAIP6, ZFP92, KCNJ1, SNORD45C, SNORA67, SEPTIN14P20, EXOC6, CENPH,
DSCC1, BBS9, ZNF260, LOC100134822, RNY4, IFT20, SLC25A38, MEIS3, MYCNOS, NTAQ1, FMN1, APIP, SNORD14E, ESCO1, OPHN1, HERC5, SCARNA9, SENP6, CMSS1, SNORD5, PCDHB8, SNORD26, MIRLET7G, TAS2R14, CAVIN2,
ANKRD36BP1, GAL, HBS1L, SCARNA7, SAAL1, PSG2, FLJ38894, NAA40, C4orf46, KIF11, MTNR1B, CRIPTO3, OR2H1, SSX6P, SNORD78, TTC27, ZNF594, DNAJB4, EVI5, DCPH1, CINP, DDIT3, BRCA1, TMTC1, SNORD1C,
ZNF383, H4C15, TMEM132B, FPGT-TNNI3K, RNU5A-1, MIR516B2, LOC729603, MIR126, CFAP97D1, SELENOP, EREG, HDIP1, LOC441956, USP32P1, CEP55, SNORD45A, OR2L3, KIAA1210, SNORD28, ARHGAP5-AS1, PPP1R17, SSTR4, FIGNL1, ATP1B3, LANCL3,
SNORD24, ATP6V1C2, SNORA54, CHCT1, IKZF5, CETN3, ATPSCKMT, LINC00487, AP3S1, CCDC142, KLKP1, SNRPG, HSPBAP1, OR6F1, EEF1AKMT2, MAPK6, SNAI3, GEMIN8P4, KRTAP4-4, SNORD44, BMS1P1, CMAHP, POT1, CHURC1, ZKSCAN3,
LOC100506990, AHI1, HPF1, KLRB1, SNORA59A, EYA3, ITGB3BP, EXOC6B, LY6G5B, LAMP5, ZNF382, PDCL3, TGFBR3, OCR1, FAM221B, CPSF4L, TSPAN7, TYW1B, VTI1A, ZNF507, UBE2Q2P1, NCOR1, NAE1, ANKRD36B, FLJ38379,
FAM156B, LOC100129395, KPLCE, SNORD58A, UNC50, CEP162, C20orf203, CYP2F1, STAP1, ZNF737, FUT2, SNORD54, SPAG5, CYP4A11, TGDS, ZNF251, EFNA1, TCF7, RBMY2EP, CLU, LOC100287896, SNORD58B, ADGRF3, ZNF586, SNORA46,
ST7L, MIR137HG, CCDC14, FAM9B, ACAD11, ROCK1P1
